# BRD-A10523515_GSK-429286A_MCF7_24_h_0.04_um

Organism: Homo sapiens
Source: Harmonizome dataset LINCS L1000 CMAP Signatures of Differentially Expressed Genes for Small Molecules
Set type: small molecule perturbation
Association: gene-small molecule associations by differential expression of gene following small molecule perturbation
Measurement: gene expression by L1000 assay

Increased expression (58):
GPX3 WEE1 TACSTD2 TNFSF10 ELOVL2 FHL1 KRT15 MAPKAPK2 GLUL PRKAR2B FOXC1 PLCB1 NPY1R ID1 RTN1 KRT13 TSPYL5 COQ8A PERP TTN LRBA HP CD55 LGR5 NDRG2
WFDC2 TCF7L2 PDLIM5 GABRP GPD1L SLPI SERPINB3 DUSP10 CA2 TFF1 P3H2 SFRP1 FADS1 C3 F12 TGM2 TNFRSF11B RHOB SERPINA3 MBNL2 TRIM2 SERPINA1 LTF CSTA 1060P11.3
TF SORBS2 KRT7 TM4SF1 CST3 CLU RARRES1 KRT19

Decreased expression (25):
- GALNT6 (polypeptide N-acetylgalactosaminyltransferase 6)
- KCNK1 (potassium two pore domain channel subfamily K member 1)
- SLC7A8 (solute carrier family 7 member 8)
- SERPINI1 (serpin family I member 1)
- VNN1 (vanin 1)
- GATM (glycine amidinotransferase)
- HOXC10 (homeobox C10)
- TUBB2A (tubulin beta 2A class IIa)
- SST (somatostatin)
- RGS1 (regulator of G protein signaling 1)
- PPP2R5E (protein phosphatase 2 regulatory subunit B'epsilon)
- LAGE3 (L antigen family member 3)
- ISG15 (ISG15 ubiquitin like modifier)
- GPNMB (glycoprotein nmb)
- BPHL (biphenyl hydrolase like)
- HPGD (15-hydroxyprostaglandin dehydrogenase)
- IL7R (interleukin 7 receptor)
- CBX3 (chromobox 3)
- IFIT1 (interferon induced protein with tetratricopeptide repeats 1)
- GRB10 (growth factor receptor bound protein 10)
- SKP1 (S-phase kinase associated protein 1)
- JCHAIN (joining chain of multimeric IgA and IgM)
- TFAP2A (transcription factor AP-2 alpha)
- C6orf62 (chromosome 6 open reading frame 62)
- C1orf54 (chromosome 1 open reading frame 54)
